# CDO1

Organism: Homo sapiens
Source: Enrichr library LINCS L1000 CRISPR KO Consensus Sigs
Set type: genes differentially expressed after knockdown, knockout, mutation or overexpression of the named gene
Resource: https://maayanlab.cloud/sigcom-lincs/#/Download

Up-regulated or higher (246):
ABCC3, ABCD3, ACSL1, ADAM9, ADAMDEC1, ADARB1, ADH1B, AGR2, AIM2, ALDH1A2, ALDH3A2, ALOX5, AMIGO2, ANKRD10, ANXA10, APLP2, ARHGEF12, ARID4B, ATP1A2, AVL9, AZGP1, BCHE, BCOR, BTBD3, C1QA,
C1QB, CALD1, CBX1, CCL19, CCL2, CCN1, CCR1, CD14, CD163, CD302, CDA, CDK13, CDS1, CEACAM6, CHD9, CHI3L1, CHIT1, CLEC7A, CLPX, CNOT7, CNR1, COL15A1, COL3A1, COL4A2, COL4A3,
COL4A5, COL4A6, COL6A3, COLEC12, COMT, CPVL, CSF2RB, CTSK, CUX1, CXCL13, CYP2C8, CYP39A1, DCLK1, DDX3X, DEGS1, DIO2, DMD, DMXL2, DNAJA3, DNMT1, DOCK9, DPP8, DPY19L1, DPYD, DPYSL3,
DSC2, EDEM3, EDRF1, EGR2, EIF2AK1, EIF4G1, ELOVL5, ENC1, EPB41L3, ERBIN, EXPH5, F13A1, FAM120A, FBN1, FCGR2A, FCGR2B, FOXF1, FOXF2, FSTL1, FUCA1, G6PD, GALNT12, GALNT7, GATA6, GLS,
GNAS, GNG11, GNG12, GOLM1, GPM6A, GRIA2, HACD3, HAUS3, HMGB2, HNMT, HOPX, HPGD, HSD17B6, IFT57, IGF2BP3, IGSF6, IL13RA2, IRS1, ITGAM, ITGB2, ITPR1, ITPRID2, KAT2B, KCND3, KCTD9,
KIF14, KIF5B, KLHL23, LAMA4, LIMCH1, LMO3, MAF, MAGEA12, MAGEA3, MAGEA6, MANSC1, MAP7, MARCKS, MARCO, MBTPS1, MEIS2, MFHAS1, MICAL2, MMP2, MMP9, MOCOS, MPDZ, MS4A4A, MTR, MTRR,
MTUS1, MYBL1, MYBPC1, NAMPT, NBPF10, NCKAP1, NECTIN3, NFATC3, NIT1, NKX2-1, NOTCH2, NOTCH2NLA, NR2F1, NRP1, NUP133, NUSAP1, OSMR, PANK3, PBX1, PDGFC, PDGFD, PDLIM3, PDLIM5, PDZRN3, PHACTR2,
PIGB, PIKFYVE, PKN2, PLA2G12A, PLA2G7, PLAGL1, PLOD2, PMP22, PON3, PPFIA1, PSD3, RAC1, RBM26, RHOBTB3, RNASE1, RPS6KA5, SACM1L, SAMSN1, SCARB2, SCGB2A2, SEC62, SEMA3C, SH3BGRL, SLC16A1, SLC1A3,
SLC38A1, SLC39A14, SLC39A8, SLCO1B3, SLCO2B1, SLTM, SMARCA1, SMC1A, SNX1, SNX7, SPEN, SRSF11, STAM, SUN1, SVIL, SYNM, TASOR2, TBC1D9, TGM2, TGOLN2, TMED5, TMEM106B, TMEM123, TMEM158, TMEM255A,
TMEM45A, TNS3, TOX3, TPD52, TPSAB1, TPSB2, TRIO, TSEN2, TVP23B, TYROBP, USP7, VSIG4, WASL, ZBTB18, ZBTB20, ZEB1, ZFPM2, ZMIZ1, ZNF12, ZSCAN31, ZWINT

Down-regulated or lower (241):
MYB, RUNX1, RNH1, CALB1, CRIP1, EIF4EBP1, PALM, S100A9, ITM2C, KRT19, TXNDC9, LCN2, BTG1, MAST4, KAZN, NTS, RBP4, ERP29, EAF2, RAB4A, RAB13, SERPINH1, COG7, SH3TC1, SCGB2A1,
KLF6, GAB2, LPAR6, TBX2, MVP, RCAN1, ARMCX1, CCK, IGFBP2, ESRP1, HRAS, CXCL8, EIF3F, NDUFA9, SCAND1, DNTT, KDM5D, KRT14, TNFSF10, CIAO3, KRT15, LSM2, HSPA1A, CRYAB, PAK1,
GPX7, DDX3Y, HERC6, IDH2, IFITM2, PEBP1, ATF3, BLMH, PSME1, EEF1D, MMP10, CFB, ITGB1BP1, NPC2, JAG2, BHLHE41, HMGA1, TLE5, ASS1, DPEP1, ATP5MC2, SINHCAF, APOBEC3G, ARMCX6, FXYD2,
AHCY, MAP4K4, PLLP, EIF5A, MUC5AC, MAL, GPX2, CASP7, IFITM1, SAT1, TEX10, SPINT1, CXCL14, LILRA4, EPCAM, PLAAT3, UBE2L6, SLC1A5, RFNG, CD74, ATF4, SUPT3H, ARMCX2, RSL1D1, ASRGL1,
TUBB2A, EIF3K, HSPA2, RPL14, MRPL23, NPEPL1, GPX1, FAM107A, FLT3, AAMDC, SIGIRR, ADD3, ISG20, THBS2, PFDN5, SNCA, NUDT4, NQO1, SPINT2, SERPINB9, SET, DEFB1, KRT6B, MAP2K2, CLDN10,
DOK5, OXA1L, ASH2L, RAP1B, BSPRY, UCHL1, GMDS, VAMP8, VAT1, S1PR4, ASNS, ERGIC3, MSMB, MNAT1, PYCARD, SIRT3, TAF10, DNAJB1, CCNB1IP1, CDH6, MYDGF, AKIRIN1, CLEC11A, PRKCQ, SCNN1A,
CEMIP, SERPINB1, CDC42, HLA-B, PSMD13, MRPS16, CSRP2, PUF60, CASP1, HSPB1, AGT, LBH, CHAC1, IRF7, PWP1, CIRBP, MXRA7, YPEL5, GSTP1, LSM7, ZNF544, LMCD1, GPRC5C, GTPBP8, LYRM4,
IFIT3, S100A8, RPS4Y1, FAM171A1, SERPINB6, PPP1R15A, NDN, DDAH2, SH3YL1, GYPC, CCDC85B, SEMA3B, NPDC1, DEPP1, RPP40, CDKN1C, CDH1, BEX4, YBX3, POLB, CX3CL1, PROM1, CXCL1, KRT5, SIX1,
ADM, MX1, SUGCT, COXFA4L2, AK4, SMAGP, BBOX1, FASN, CYBA, ADRA2C, BAX, DDIT3, RBP1, CD9, CRYM, CLNS1A, COX7A2L, CLDN7, EIF1AY, ARTN, INHBA, ATP10A, IGBP1, CYB5A, ELF3,
RTP4, SST, PFKL, BAMBI, PLK1, GLDC, SPON1, GRB7, GALNT14, UQCRFS1, PCSK1N, LGALS9, SPRY4, INPP5F, NEU1, EYA2
